Organism: Homo sapiens
Source: Enrichr library LINCS L1000 Chem Pert
Set type: genes differentially expressed after treatment with a drug or compound
Resource: https://clue.io/

Up-regulated or higher (183):
ABHD4, ACKR3, ADGRG1, AKR1C1, AKR1C2, AKR1C3, ALDH3B2, ALDH5A1, ALDOC, ANGPTL2, ANKRD13C-DT, ANO10, APOD, ASAH1, ATP2B1, ATP6AP1, BHLHE41, BLVRB, BNIP3L, C14orf132, C1R, C1RL, C1S, CAPN1, CBLB,
CCN3, CCNG2, CCPG1, CD14, CD163, CD99, CFB, CFD, CHI3L1, CLIC5, CLN3, CLU, CPE, CRABP2, CRYAB, CTSA, CTSD, CXADR, CYB5R1, DAB2, DCN, DDR1, DEFB1, DHCR24, DNAJB2,
DNASE2, DSP, EBP, EMP2, ENO2, EPHX1, ERBB4, F13A1, F8, FADS1, FADS2, FAM117A, FBLN1, FDFT1, FOXO4, FTH1, FZD7, G6PD, GAA, GATA3, GLRX, GLUL, GM2A, GPNMB, GPRC5B,
GPX3, GRN, GSE1, GSN, GULP1, HILPDA, HLA-DQA1, HMGCS1, HMOX1, HSPB8, HTATIP2, IDH1, IDS, IFI27, IFITM1, JUP, KDM3A, KLHL24, KRT19, KYNU, LAGE3, LAMP2, LMBRD1, MAN1A1, ME1,
MFGE8, MMP7, MSMO1, MTSS1, MUC1, MXI1, MXRA5, NDRG1, NEU1, NPC1, NQO1, NUPR1, OPLAH, OPTN, ORAI3, P4HTM, PAK6, PAPSS2, PBXIP1, PDGFD, PEG10, PHGDH, PIK3C2B, PIK3IP1, PIK3R3,
PIR, PLCB1, PLIN2, PLPP3, PLPPR4, PNRC1, PPL, PRKAR2B, PROS1, PSAP, PTN, PYCARD, QPRT, RRAGD, RTN3, S100A4, SCD, SCPEP1, SELENOP, SERPINB4, SERPINF1, SGCE, SH3BP5, SLC46A3, SLC6A8,
SLC7A7, SOD2, SOX4, SPINT1, SQSTM1, ST6GALNAC2, STC1, SULT1A1, SYNE3, TFPI, TM7SF2, TMEM45A, TMT1A, TPD52L1, TPP1, TRD, TRDV3, TRIM29, TSC22D3, TSKU, TXNIP, UCP2, VAT1, VPS13C, VSIG4,
VTCN1, VWA5A, WBP2, XIST, YPEL5, ZNF292, ZNF91, ZSCAN31

Down-regulated or lower (119):
AHCY, AMD1, ANXA3, AREG, ARHGDIB, AURKA, BAZ1A, BIRC5, BOP1, BUB1, C1QBP, CCN1, CCNA2, CCND1, CCND2, CD320, CDC20, CDC25A, CDC42, CDC6, CDK1, CEACAM1, CKAP4, CKS2, COTL1,
CSE1L, CTPS1, CXCL1, DBF4, DDX21, DDX39A, DIMT1, DLC1, DPH2, DTL, DUSP4, DUSP6, EFHD2, EIF5A, EMG1, EREG, EZH2, FABP5, FEN1, FKBP11, FOSL1, GART, GBP1, GFUS, GINS1,
GINS2, GNAS, H4C3, HBEGF, HSPD1, ICMT, IER3, ITGA6, LDHB, LIG1, LMNB2, LSM6, LTF, MAD2L1, MAK16, MCM10, MCM3, MCM4, MCM5, MCM7, MMP9, MRTO4, MYBL2, MYC, MYCBP,
NAV3, NETO2, NME1, NOLC1, NOP16, NOP56, NPM3, NT5E, NUP98, ODC1, PAICS, PFAS, PHLDA1, PHLDA2, PLK1, PNP, POLE2, POLR1G, PPIF, PRMT1, PSME3, QDPR, RFC3, RRM2, SERPINE1,
SLC25A15, SLC25A32, SLIRP, SNAP25, SNRPB, SPP1, SRM, SRSF6, STX1A, SUV39H1, TACC3, TFF3, THBS1, TIMM13, TRIP13, UAP1, UBE2S, YRDC, ZWINT

Gene list: LJP006 MCF10A 24H-afatinib-10
